# BRD-K55070890_thiothixene_PC3_24.0_h_10.0_um

Organism: Homo sapiens
Source: Harmonizome dataset LINCS L1000 CMAP Signatures of Differentially Expressed Genes for Small Molecules
Set type: small molecule perturbation
Association: gene-small molecule associations by differential expression of gene following small molecule perturbation
Measurement: gene expression by L1000 assay

Increased expression (31):
- AKR1C3 (aldo-keto reductase family 1 member C3)
- H2BC8 (H2B clustered histone 8)
- SCD (stearoyl-CoA desaturase)
- TRD (T cell receptor delta locus)
- INSIG1 (insulin induced gene 1)
- FADS1 (fatty acid desaturase 1)
- SLC7A11 (solute carrier family 7 member 11)
- CYP51A1 (cytochrome P450 family 51 subfamily A member 1)
- BASP1 (brain abundant membrane attached signal protein 1)
- EBP (EBP cholestenol delta-isomerase)
- TNFSF10 (TNF superfamily member 10)
- GLRX (glutaredoxin)
- FDPS (farnesyl diphosphate synthase)
- TRDV3 (T cell receptor delta variable 3)
- NSDHL (NAD(P) dependent 3-beta-hydroxysteroid dehydrogenase NSDHL)
- CPA3 (carboxypeptidase A3)
- DHCR7 (7-dehydrocholesterol reductase)
- G6PD (glucose-6-phosphate dehydrogenase)
- 1060P11.3
- FGG (fibrinogen gamma chain)
- HMGCS1 (3-hydroxy-3-methylglutaryl-CoA synthase 1)
- DHCR24 (24-dehydrocholesterol reductase)
- CYP1B1 (cytochrome P450 family 1 subfamily B member 1)
- ANPEP (alanyl aminopeptidase, membrane)
- FDFT1 (farnesyl-diphosphate farnesyltransferase 1)
- CES1 (carboxylesterase 1)
- MSMO1 (methylsterol monooxygenase 1)
- WNT5A (Wnt family member 5A)
- TACSTD2 (tumor associated calcium signal transducer 2)
- LDLR (low density lipoprotein receptor)
- SQLE (squalene epoxidase)

Decreased expression (6):
- CDC42 (cell division cycle 42)
- FCGBP (Fc gamma binding protein)
- HSP90AA1 (heat shock protein 90 alpha family class A member 1)
- ID3 (inhibitor of DNA binding 3)
- IL13RA2 (interleukin 13 receptor subunit alpha 2)
- RCN2 (reticulocalbin 2)
